BRD-A10715913_-666_MCF7_6.0_h_10.0_um
Homo sapiens, Harmonizome dataset LINCS L1000 CMAP Signatures of Differentially Expressed Genes for Small Molecules

Set type: small molecule perturbation
Association: gene-small molecule associations by differential expression of gene following small molecule perturbation
Measurement: gene expression by L1000 assay

Increased expression (14):
- 1060P11.3
- AZGP1 (alpha-2-glycoprotein 1, zinc-binding)
- CD40 (CD40 molecule)
- CD58 (CD58 molecule)
- DMXL2 (Dmx like 2)
- FGL2 (fibrinogen like 2)
- GOLM1 (golgi membrane protein 1)
- IGLV2-23 (immunoglobulin lambda variable 2-23)
- JCHAIN (joining chain of multimeric IgA and IgM)
- LXN (latexin)
- MBNL1 (muscleblind like splicing regulator 1)
- PRAME (PRAME nuclear receptor transcriptional regulator)
- SRGN (serglycin)
- TFF1 (trefoil factor 1)

Decreased expression (11):
- CYP4B1 (cytochrome P450 family 4 subfamily B member 1)
- FAR2 (fatty acyl-CoA reductase 2)
- FCGBP (Fc gamma binding protein)
- FLRT3 (fibronectin leucine rich transmembrane protein 3)
- GRN (granulin precursor)
- IFI27 (interferon alpha inducible protein 27)
- JUN (Jun proto-oncogene, AP-1 transcription factor subunit)
- RGS1 (regulator of G protein signaling 1)
- SLC39A8 (solute carrier family 39 member 8)
- SRC (SRC proto-oncogene, non-receptor tyrosine kinase)
- YTHDF1 (YTH N6-methyladenosine RNA binding protein F1)
